Set: 1-Naphthyl Isothiocyanate-60 mg/kg in Corn Oil-Rat-Liver-3d
Species: Rattus norvegicus
Database: Enrichr library DrugMatrix
Set type: genes differentially expressed in rat or human cells and tissues after a compound
Resource: https://ntp.niehs.nih.gov/drugmatrix/

Up-regulated or higher (312):
Abcc3, Acaa1b, Acaa2, Acadl, Acox2, Acsl4, Acta2, Adora3, Aif1, Akr1a1, Anapc2, Anp32a, Anxa5, Ap2m1, Apoa1, Apoa2, Arf4, Arg1, As3mt, Asic3, Tat, Atf3, Atp1b1, Atp6ap2, Banf1,
Bri3, Bsg, Btg2, Bzw1, C18h18orf32, C1h11orf58, C1qa, C1qb, C1qbp, C1qc, C1s, C4bpa, C4bpb, C9, Calm2, Calm3, Capn15, Cavin3, Ccng1, Cd302, Cd36, Cd63, Cd74, Cdh1, Cfi,
Chpt1, Churc1, Cltc, Clu, Coa5, Col18a1, Col6a3, Comtd1, Copb2, Cox7a2l, Cp, Cpn1, Cpt1a, Cr1l, Cstb, Ctsl, Ctss, Cxcl16, Cxcl9, Cyb5a, Cyp17a1, Cyp1a1, Cyp1a2, Cyp2c22, Cyp2c6,
Cyp2e1, Cyp7a1, Dapk1, Ddx24, Degs1, Uox, Dpp4, Dsp, Dstn, Dusp2, Dusp3, Dynll1, Ebpl, Ece1, Eef1b2, Eef1g, Lbp, Eif2s1, Eif2s2, Eif3h, Eif4a1, Enc1, Epb41l5, Epcam, Ephx1,
Ephx2, Ets2, F5, Faap24, Fabp2, Fem1b, Fkbp11, Fkbp1a, Flna, Fmo5, Fth1, G3bp2, Gc, Gda, Gdi2, Gem, Ghdc, Glyatl2, Gpha2, Gpnmb, Gpx2, Grn, Gsta2, Gstm1, Gstt3,
Guk1, Herpud1, Hmga2, Hmgcr, Hmgcs1, Hmgn1, Hmox1, Hnrnpk, Hp, Hprt1, Hspa8, Hspb8, Idi1, Ifrd1, Ipo7, Isyna1, Itgb1, Itih3, Itih4, Itm2c, Katnbl1, Kcna2, Kdelr2, Klf6, Pnp,
Lamp2, Lcn2, Leng9, Lgals3, LOC679725, Lsr, Lurap1l, Lyz2, Mat1a, Mfsd2a, Mgat3, Mgmt, Minpp1, Msmo1, Myadm, Myd88, Myh9, Naxe, Ndfip1, Nedd4, Nedd8, Nit1, Nme2, Npc2, Npm1,
Nqo1, Nrbp2, Odc1, Orm1, Ostf1, Pabir1, Pacc1, Pah, Papss1, Pbld1, Pcbp1, Pcolce, Pdia5, Pdlim1, Perp, Pgam1, Pgap6, Pgrmc1, Pkdcc, Pla1a, Plin3, Plpp2, Pmvk, Pnpla2, Pold4,
Pon2, Ppp1ca, Ppp2ca, Ppp4r3a, Prelid1, Psma6, Psmb3, Psmc1, Psme2, Ptgr1, Ptpn7, Pttg1ip, Rab11a, Rab29, Rack1, Rai14, Rarres2, Rbbp7, Rbm25l1, Rbm3, Rcl1, Reep6, Retreg1, RGD1564906, Rhoc,
Rpl10, Rpl10a, Rpl18, Rpl23, Rpl39, Rpl6, Rps17, Rps19, Rps20, Rps3a, Rps5, Rps6, Rps8, Rpsa, Rrp7a, RT1-Da, S100a4, Sar1b, Sdcbp, Sec11a, Selenop, Selenow, Serpina10, Serpina3n, Serping1,
Sertad1, Shmt2, Slc20a1, Slc22a1, Slc27a2, Slc38a2, Slc40a1, Slc4a4, Slc7a12, Smad5, Snrpel1, Snx3, Sod2, Sparc, Spon2, Spp2, Sptbn1, Srsf11, Stap2, Stat3, Stmn1, Sub1, Sult1a1, Sult1e1, Sumo3,
Tacr1, Tagln2, Tbca, Tfrc, Tln2, Tm4sf4, Tm9sf2, Tmed2, Tmed9, Tmem176a, Tmem50a, Tnfrsf12a, Tprg1l, Trappc6a, Trim28, Trnt1, Tubb4b, Txn1, Tyrobp, Ube2b, Ube2f, Ube2g2, Ubl3, UGT1A6, Ugt2b15,
Urah, Use1, Uso1, Usp2, Vdac3, Vim, Vmp1, Vps51, Wfdc2, Wsb2, Ywhag, Ywhah

Down-regulated or lower (288):
Aadac, Aadat, Abat, Abca8a, Abcc2, Abcc6, Abi1, Acadm, Acads, Acadvl, Acat1, Acly, Acox1, Acsl1, Acy1, Adh1c, Adhfe1, Adi1, Adipor2, Agl, Agt, Ahcy, Akr1c14, Akr1d1, Akr7a3,
Alad, Alb, Aldh3a2, Amacr, Anapc11, Ang, Apcs, Apoa5, Apoc1, Apoe, Arhgef19, Asgr1, Asgr2, Atp5mc1, Atp5mf, Avpr1a, Azgp1, Baat, Bkgd, Bola1, Btf3, C3, C5l1, Ca3, Carhsp1,
Cbs, Ccl6, Cd14, Cdc50a, Cdip1, Cdo1, Cebpa, Cela1, Cept1, Ces1c, CES5, Cideb, Clpx, Cmbl, Cope, Cox7b, Cpb2, Cpq, Csad, Ctdsp1, Cth, Ctsc, Cxcl12, Cxxc5, Cyp2a2,
Cyp2c11, Cyp3a18, Cyp4f6, Dcxr, Ddc, Depp1, Dgat2, Dhrs3, Dhtkd1, Dio1, Dnase1l3, Echdc1, Eci3, Ehhadh, Ei24, Eif5, Emc3, Enpep, Erp29, Esd, Etfb, Ethe1, Fabp1, Fabp7, Fads1,
Fads2, Fah, Fahd1, Fam162a, Fasn, Fbp1, Fbxo9, Fetub, Fmo1, Ftcd, Furin, G0s2, G6pc1, Gamt, Gbe1, Gck, Gckr, Gclc, Gclm, Gjb1, Glul, Gnmt, Grhpr, Gucy1b2, H1f0,
Hacd2, Hacl1, Hadh, Hal, Hao2, Hsd17b2, Hsd17b6, HSD3B, Hspa5, Hspb3, Htra1, Icam1, Id3, Igfbp3, Il1rap, Il33, Insig2, Isca2, Khk, Klkb1, Kmo, Kynu, Lamtor1, Lamtor2, Lcat,
Ldha, Ldhal1, Lipc, Lman1, LOC100910973, LOC120101643, LOC685548, Lypla1, Macrod1, Maob, Map2k5, Marchf6, Mbl1, Mcee, Mdh2, Me1, Mgat4b, Mgst1, Mpst, Mrpl15, Mrpl16, Mrps23, Mrps7, Msrb1, Mst1,
Mtarc1, Mtarc2, Ndufa5, Ndufb10, Ndufb11, Ndufb8, Ndufs7, Ndufv2, Nipsnap1, Nit2, Nlgn2, Nr0b2, Nr1h3, Nrep, Nt5e, Nubp1, Oaf, Osgin1, Otc, Pck1, Pdcd2, Pdia3, Pdia4, Pecr, Pemt,
Pgk1, Pgrmc2, Phb2, Pklr, Plaat3, Plekhb1, Plg, Plk2, Pmpca, Popdc2, Ppa1, Ppdpf, Ppp1r3c, Prdx1, Prlr, Proc, Prodh2, Prph, Psmb4, Psmg1, Rbp1, Rcbtb2, Rdh16, Rdh7, RGD1565157,
RGD1565889, Rida, Rnase4, Rnls, Rpl12, Rpl32, Rpl35a, Samm50, Sc5d, Scp2, Sdc2, Sdf2l1, Sdhb, Serf2, Serpina3c, Serpina3m, Serpind1, Sert1, Sigmar1, Slc10a1, Slc19a2, Slc22a7, Slc25a25, Slc25a30, Slc37a4,
Slc38a3, Slc66a2, Slc6a13, Slco1a1, Snrnp25, Snw1, Sod1, Srd5a1, St3gal6, Stac3, Stt3b, SULT1C1, Sult2a1, Tars1, Timm10, Timm8a1, Tmbim6, Tmem150a, Tmem205, Tmem53, Tpt1, Trap1, Tsc22d1, Tspan12, Tst,
Ttn, Ugp2, Ung, Upb1, Uqcc2, Uqcrc2, Uqcrh, Vegfa, Vkorc1, Vtn, Zfand6, Zfp36l1, Znrf1
